Organism: Homo sapiens
Source: Harmonizome dataset Sci-Plex Drug Perturbation Signatures
Set type: drug perturbation
Association: gene-drug perturbation associations by differential expression of gene following drug perturbation
Measurement: gene expression by RNA-seq

Increased expression (500):
TPM4, APBB2, SCD, H3-3B, PARD6B, VMP1, SPTSSB, BPTF, YWHAZ, TRPS1, ZNF217, TRIM37, TFF1, SGCG, MALRD1, GATA3, GPRC5A, BSG, LDLR, B4GALT1, KMT5B, ZKSCAN1, USP32, PAWR, CTNND2,
NCKAP5, ERBB3, HIF1A, AK1, SLC39A6, UBE2H, ZNF91, RPL30, RPL13A, LRP10, PTPRK, LOC112694756, MYO1E, AGPAT3, RPL10A, ANK3, SLC7A2, TMEM64, LRRFIP1, TMED10, DSPP, ABCA5, KRT8, MED13L, MACC1,
ZFP36L2, MBOAT7, RPS21, RPL18, MLPH, CST3, LY6E, SLC38A1, ATP9A, CNKSR3, NFATC2, RAP1A, KMT2C, GALNT6, VCL, PPP1CA, WAC, KYNU, CDV3, USP34, PPP1R13B, CREBBP, PTGES2, EEIG1, CLU,
SQLE, SRGAP1, JAK1, WWP1, MAVS, NPAS3, ARTN, SSBP2, PPP1R12A, SNX14, ACTN4, SPTBN1, TBL1XR1, CD63, PHACTR2, CCND1, MICU2, PATJ, UBL3, MTA3, GMPS, ARHGAP5, PTMA, MAP4, SPIDR,
RPS3, PARD3, EPS8, FAU, PSMD5, TIMP3, ARHGAP21, PPP2R5E, TRERF1, ATP2A3, BBX, TCF25, JMJD1C, ATOSA, ZNRF1, KDELR1, CSDE1, KAT6B, VPS45, AHNAK, FLNB, SMARCC1, RC3H1, WASHC5, SPG11,
MARK2, ARMC9, RBM15, DDAH1, EIF4B, STIL, BAZ2B, ITGB4, MRPL13, NPDC1, GPC6, ALCAM, FIGN, UBC, BCAP31, ZNF148, ITPK1, MAML3, RTN4, SLMAP, ATP2B1, SLC9A1, PABPC1, PPIP5K2, TFF3,
NCOA3, ITM2B, ZDHHC24, ASTN2, PSMA7, ANKRD28, PDE8A, PPIB, UBE2G1, SLC25A25, ST8SIA4, PIK3R1, NOXA1, TLK2, SYNPO2, HLA-E, KLHDC10, ZMYND8, VKORC1, TTC3, DSTN, PSPC1, RBM47, MBTPS1, NRCAM,
IQANK1, CDK12, CLIC4, STX8, GSTM3, CDC42SE2, SEPTIN11, RUSC2, TUFT1, CTCF, IQGAP1, ZHX2, ATP6V1A, CD24, PRPF8, FUT8, ELF3, MARCKSL1, ENPP1, SFXN5, TSPAN13, RHOBTB3, BCL2, NOS1AP, QRICH1,
LITAF, SEC13, FAM234A, CAPNS1, RAB20, CCDC125, RPL35A, RNGTT, KPNA4, PRAG1, OSGIN2, IARS1, EGR1, UBR4, BMP7, GRID1, UFL1, SCAF11, ANKRD27, SSR1, PCNX4, AATF, RHEB, MAST4, NCOR2,
LRP1B, H2AZ2, SDC4, RBM3, DNAJB6, ATP5MJ, RPS6KB1, MYH9, BRAF, ARID4A, SKP1, EZR, TM9SF2, MDM4, FHIT, ERC2, NECTIN2, HP1BP3, RAB22A, RPL7, BIRC6, ATRX, DGKH, DENND2C, MAGT1,
RPAP3, POLG2, MAP3K20, TNRC18, IFI6, ITGB5, SBNO1, EXOC4, MED13, TNPO1, CLDN3, CBFA2T2, PARK7, HNRNPU, CNNM2, RPL11, BAZ1B, PCMTD1, STARD13, RYK, PKM, CBX1, RAB3GAP2, RPSA, ZNRF2,
FASN, UBE2G2, RMDN1, PHIP, GPHN, PALLD, SIL1, DTNBP1, SHANK2, RINT1, LAMP2, RMND1, BASP1, PPM1A, NCOA6, RALGAPA1, ARRB1, GUSB, VEZT, S100A11, ACIN1, PAN3, SERINC5, SMG1, TLE5,
ADNP, METAP2, ANXA7, EIF2AK3, SNRPB, EVI5, NSD1, SLC25A39, RBM33, GTF2H3, TFRC, ZZZ3, MRRF, ATP6V0B, TRAPPC9, YIPF4, TSC2, PUM2, GLO1, PTPN14, ARFGEF1, PFKP, PHYKPL, COX8A, SUMO2,
GTF2IRD1, NUP214, PIK3CB, GOSR1, PRC1, ZC3HAV1, UBE3C, SDF4, LMNA, PTPN12, DDX3X, TUBA1C, IP6K2, DCAF4, PER3, ATP1A4, LGALS3, IDI1, RPS13, YY1, NVL, ULK1, CCND3, RAB31, C1QTNF6,
ATP2B4, CALM2, SLC44A2, JUN, PRKAR2A, HSP90AB1, CEP15, UBTF, TIMP1, XPR1, IFI27, GTF2A1, SCAP, ZNF66, ANKAR, FRS2, SCFD2, PTRH2, RPL35, SLC38A9, PSMD6, PLCB4, SYAP1, RABEPK, SYNGR2,
DDOST, TMEM150C, PTTG1IP, NUMA1, REXO2, UBE2I, IST1, P4HB, UBE2E2, TAOK1, COPE, ZHX3, FAF1, ZDHHC20, TMEM165, TRIM33, MRPL10, CENPB, STAP2, BMPR1B, CEP135, NONO, MIPEP, ARF4, MFSD12,
SURF4, MSI2, DDX52, COP1, PTPRD, SPAST, STX12, RPS18, SINHCAF, CMTM8, PIGL, CLIP1, KCND3, ASH1L, SAP30BP, ABLIM1, PPIA, LMTK2, PBX1, ARHGEF3, PHF3, TMEM120A, KDM5C, RSU1, OSBP,
SENP6, RDH11, RNASE3, TRAM1, CEMIP2, SEC61A1, TOM1L2, CORO1C, THRAP3, ARPP19, PSMB2, MYADM, RPL32, CSTB, PDPK1, UBE2B, PPDPF, PSD4, GLE1, PAPSS2, EGR3, CUL3, NDUFV1, COL4A5, EPB41L5,
TRIQK, CTSH, COMMD1, EPS15, IGF2BP2, PLCD3, TIPARP, NAA50, SMARCC2, STMN1, MRPS21, FNBP1, GNB2, METTL26, GSR, KIDINS220, GFUS, TRIP12, FOXK1, SPTLC2, RUNDC1, CAMSAP2, CSPP1, FOXO1, FBXL17,
SETD5, DPYD, CEP95, EXOC3, LURAP1L, MXD4, AEBP2, HEATR1, ELAPOR1, TXNIP, NPEPPS, SMURF2, SLC35F5, PRXL2A, DCTN1, PLEKHA1, WWC1, DST, COL5A1, MTUS1, TIMM29, EXOC6, LDLRAD4, CLDN7, RAD52

Decreased expression (500):
IGF1R, GFRA1, BRIP1, TANC2, RAD51B, KRT18, CTSD, THSD4, PACS1, GRHL2, GSE1, PBX3, CUX1, AGAP1, AGR2, SIPA1L3, KHDRBS1, PRKCE, HSPB1, TRIO, SIPA1L1, PPM1D, VPS13B, TPD52L1, UBAP2,
SMYD3, BRCA1, GAPDH, LARP1, NUCKS1, SLC24A3, AKAP13, ACACA, VAV2, ELOF1, GPATCH8, NUP160, INPP4B, PLXDC2, NHERF1, TUBD1, AFF4, SVIL, BCAS4, ATXN7L1, GREB1, SULF2, RPL6, KDM2A, BMPR2,
HUWE1, TPT1, CKAP5, TBC1D9, ARID4B, ADCY1, HDGFL3, DDX6, WDR33, SYTL2, DIDO1, SPIRE1, ACAP2, WWOX, IGFBP5, EMCN, HMCN1, LARGE1, NCOA2, DENR, EEA1, HIP1, ATAD2, THRB, CENPP,
CELSR2, PKN2, MTSS1, FZR1, BTBD7, APPBP2, HNRNPC, CELSR1, RNF216, VTI1A, SKA2, FOXP1, GAPVD1, CPA6, SEMA3C, RPL39, PRRC2B, SH3RF1, CCT3, TMEM131, LPP, UGGT1, NAP1L1, RDX, ARHGAP11B,
SLTM, ASCC3, DLG1, CALCR, RAD23A, SYCP2, RNF213, RHPN2, MAP7, TASOR2, ANKRD17, FAM222B, GNGT1, RPS16, TPD52, HIPK2, H2AJ, AK8, TRIP11, PRPF40A, CLASP1, SNRPD2, PIEZO1, SMURF1, CCSER1,
GTF2I, TAF2, PRKDC, DIAPH3, INO80, DIAPH2, TOP2A, MACF1, ZNF638, PRR11, MBD5, EPHA4, CC2D1A, PDE7A, MCCC2, HERC2, ZFHX3, TMEM63A, SLC12A9, SEPTIN7, FGF13, NOTCH2, RPL38, POLR1A, EPHB4,
CADM1, RPL27A, NARS2, GNA12, PCBP3, KIF5B, HSDL2, RBM39, FANCI, COA1, MAP4K4, INTS6, TEAD1, EEIG2, RNF121, DNMBP, DDX56, MRTFA, FBXL20, PAK4, TBK1, HNRNPUL1, MAGI3, G3BP1, LDLRAD3,
PRKRIP1, CMIP, MACROD1, RPL37, HIVEP3, CARMIL1, CDT1, RCOR1, IGSF3, WDFY3, MTR, PACSIN2, ZNF804B, AURKA, BCR, GNA14, ZRANB3, TMED8, HERC1, CD2AP, LPCAT1, MCU, LAPTM4A, GMDS, MBD4,
PAICS, OPA3, EEF1A2, HECTD4, EVPL, PPM1E, NCOA1, LTBP1, EHMT1, GATAD2A, SAP130, DOP1B, HSP90AA1, FAM120C, IGFBP4, EPB41L2, KDM3B, HIBADH, PGCKA1, TMED9, CDC42BPA, HOMER2, ZNF367, QSER1, PSMD2,
HSPA8, RASSF8, CBX3, TTC27, PRKCA, DLG5, ESF1, GTF3C2, RAPGEF1, TRIM25, TET2, GLCCI1, R3HDM2, UBR5, HACD3, ITGA3, KIF4A, LUZP1, KIAA1671, N4BP2, EXOC1, WDR73, PRPSAP1, TRMT10B, TNRC6A,
CDK5RAP2, CMC2, CRYBG1, UBR3, PSD3, ZDHHC12, SMCHD1, EZH2, KIF18B, TLN2, UBR2, MRTFB, DNA2, HYOU1, RPTOR, DCTN2, REPS1, EIF3B, NHSL1, HECW2, HDLBP, KHDC4, ZSWIM6, CHD8, PTCD3,
FCHO2, NOP58, POM121C, MORF4L1, STXBP5, RPS12, TRRAP, RALY, FNBP4, NUP98, RBPMS, RRBP1, NINL, NF1, HS3ST3A1, PPP3CA, THOC2, LRMDA, NR3C1, DNMT1, DNAJC2, GFOD1, BRWD1, TMEM131L, TAF3,
NUP210, ERBB4, ATP6V0E1, CENPE, VWA8, RAD51C, PLCB1, GGA2, TXNRD1, SLC6A4, GDI2, DYNC1H1, RTF1, ATP6V0D1, PTEN, ANKRD11, PRKAR1B, GTF3C1, RANBP17, PTPRS, DRC4, ERBIN, TBCK, KIF13A, ZGRF1,
MYO5C, EPRS1, KANSL3, ELOB, AP4E1, RPRD1A, SNRNP40, MRPS18B, COX6C, TMEM65, SLC31A1, BBS9, TTC17, TMSB10, SRSF10, RPL8, PIP4K2A, TSTD1, SEC11A, NIPSNAP1, BRPF3, MTCL2, NANS, FAF2, RUFY1,
USP6NL, ZCCHC7, CACNG4, SFXN2, DNPEP, RPAP2, CMTM6, SLC19A1, SMG7, CDKAL1, PIAS1, LAMTOR1, INTS2, MPP2, TSEN2, XPO4, POLK, SPAG9, ZNF75A, SUCLA2, TCF7L2, EAPP, ECE1, RAB1A, DICER1,
RPS17, USP22, SDF2, KATNBL1, MIDN, SLC4A7, UBE3D, GPSM2, TAX1BP1, UBE2E1, HIPK1, INHBA, DNAJB1, PPP3CB, SRSF4, CCDC47, LMNB1, RALGDS, EIF2S1, MLXIP, ST8SIA6, ANKFY1, PARD3B, MAP4K5, DCAF10,
JADE2, SPIRE2, TSC22D2, UBN2, CDK19, HNRNPM, HS3ST5, MED12L, SAMD4B, GNA13, FMN1, RNASE12, TM2D1, SCARB2, ATMIN, ULK2, FHIP1A, VAPB, MIS18BP1, HOOK2, SLC25A5, ZFP90, XBP1, SLC38A2, ORC4,
PELP1, CKAP4, KMT2A, BAIAP2L1, FLOT1, AAK1, RBM12B, SCUBE2, MYO9B, CDC73, NUCB1, PHGDH, CDC27, ARID1B, ORC5, ATF7IP, MPZL1, DNAJA1, HOOK1, ZNF512B, RASGRP1, ADAM10, ITPRID2, GPATCH1, TP53,
ISG15, UQCRC1, PLPP1, PTGR1, ATP1B1, CTNNB1, GON4L, MAPK1IP1L, ZNF141, IPO7, ZFAND3, MACO1, SOS1, NFX1, ARNT2, ECPAS, TMEM50B, NRP1, YWHAQ, PNKD, CDH15, TPD52L2, PPP4R3A, NDUFAF6, MAP2K1,
FOXA1, ATAD2B, KRR1, NFE2L1, NSD3, ADAMTS17, TCOF1, MYO5A, PSMB7, MGMT, ADGRG6, NFKB1, UBE2O, IPO11, NME1, ST3GAL3, PSKH1, SRSF11, VCP, KDELR2, HEATR5B, PARG, DOCK9, PRPF38B, UBAC2

Set: MCF7_SGI-1776 free base_100nM_24h
SGI-1776 free base 100nM perturbation in MCF7 cell line at 24h timepoint (Sci-Plex)
